Organism: Homo sapiens
Source: Harmonizome dataset LINCS L1000 CMAP Signatures of Differentially Expressed Genes for Small Molecules
Set type: small molecule perturbation
Association: gene-small molecule associations by differential expression of gene following small molecule perturbation
Measurement: gene expression by L1000 assay

Increased expression (44):
HBP1 CBR3 AMIGO2 PROM1 CLEC7A SLC25A14 TPM2 LAPTM5 DHX40 CSF2RB TGFBI CAPZA2 SECISBP2L THEMIS2 APOBEC3B CDKN1B TXNIP AP1S2 MYO6 KAT6B SRGN KLF2 GRB7 VCAN CTSZ
HLA-DQA1 TSC22D3 SULF1 FCGR2A CD36 LPL CLEC2B PCLAF PDE4B TNFSF10 LYN 1060P11.3 ATP5MC2 MEF2C GPC4 GBE1 WASHC4 GARRE1 LOXL2

Decreased expression (37):
TFF1, DHRS2, PNMA1, MFAP4, CHGB, COL14A1, PPP1R3C, TACC1, GATA2, TENT5A, INSIG1, BEX3, TEX10, TRAPPC3, SCG2, PTGDS, PEG3, CLU, EPB41L3, ADAMTS1, PRUNE2, WT1, SCD, NEFH, CTPS1,
IGFBP4, RNF128, TSPAN8, AKAP12, OGN, FBLN5, ZBED2, CCL19, CEACAM1, PCP4, CDC25A, RPS4Y1

Gene set: BRD-K42918627_GSK-2126458_SKBR3_3_h_0.04_um
